Organism: Homo sapiens
Source: Enrichr library RNAseq Automatic GEO Signatures Human
Set type: genes differentially expressed between conditions of a GEO RNA-seq study

Up-regulated or higher (250):
TIMM10 TUFT1 LMOD2 WWC1 NOP58 PPP2R5B KRT8P18 S100A1 EPHA4 MMP14 SRGAP3 FSTL1 H4C12 PTPRK NEBL DDX3Y PLLP SCN1A CPEB4 WDR12 MT-ATP8 SSBP2 ACTG1 PPARGC1A MAN1A1
AC010970.2 TSR1 RASGRP3 CKM ITGB1P1 GPRC5A CASQ2 KRT8P10 NGF NOP56 IDH3A LRP2 APP SYNM VAT1 CALD1 LRRC59 CHD3 ENO3 CRYAB RASAL2 PDLIM5 RP11-425L10.1 ANKRD1 MYO5B
TNNC1 CLOCK KRT18P4 ATF5 GPX3 NRAP MT-ND5 CTPS1 CCN2 SCN3A PDK4 PDCD6IPP1 PTPRB PERP MYO1C MT-CYB SERPINE1 MYOM3 THBS1 SLC20A1 ATP6AP2 CH17-472G23.4 COL1A1 MYOM2 ATP6V1C1
SMYD1 FILIP1L MYOZ2 MSN GTF2H1 PMEPA1 DSTN TAGLN EEF1GP3 PKHD1 CTC-512J14.7 MT-ND3 AP000769.1 RRAGC MT-ND4 UTP4 MCL1 SAR1AP1 KRT18P43 PDE1B SORBS2 FGF5 FOSL2 RP11-449H3.3 RBM38
RP4-785G19.2 CSRP3 TIMP3 MDN1 MT-ND4L INPP5A RAP1BP1 RRP12 TPD52L1 KRT8P46 GRK6 FITM2 MT-ND2 TMEM158 COL1A2 PLCL2 TNNI3 MT-CO3 SEMA3C BLCAP ANXA8L1 TLL1 NT5C2 ALDH1A1 MAP2
ATP6V1H PTGS2 ABCF2 TTN HAPSTR1 MYL3 RPL6 TGFB2 MYOM1 RP11-615I2.3 NRG1 NOP14 ACTA1 TCP11L1 ATP2A2 RPL7P57 AC013461.1 LAMC2 BSG PA2G4P1 RPS15 DDX3X MT-CO1 MYL2 WDR1
CGNL1 FEZ2 PTPRD HERC2P5 HSPB1 AKR1B1 SLC25A5P8 MSNP1 FOXA1 CSF1R INHBA CCDC80 TPM1 ANKRD2 FTSJ3 CNN2 RYR2 KCMF1 RDH10 SAT1 SELENOT MT-CO2 XIRP1 SERPINB8 MB
AKAP1 TUBA4A RIMS2 FMN1 ADCY1 KRT18P20 CRIM1 ACTN2 EIF2B4 SQSTM1 ACTC1 DKK3 MYH6 TINAGL1 IFRD1 HARS1 ESRP2 ETF1 PBX1 MYH7 WDR74 PRSS23 GTPBP4 ABHD4 DES
CCN1 MYBPC3 PLK2 RPL7P14 EIF6 CKMT2 RPL36A RP11-28P17.3 LGALS3 HSPB7 MAOA PSMC1 FABP3 KRT18P29 GSTA5 TNNT2 PIEZO2 CDH2 SLC6A8 LDB3 TXNIP NUCLEOLIN VMP1 ARHGEF5 EEF1A2
CPEB2 PA2G4 TIMM23 DOT1L PLIN2 NMD3 HMGA2 TNFRSF21 TCAP CLCN5 ACTA2 PIP5K1B HSPB6 TECRL SPCS3 PAPPA PLN MYBBP1A RP5-972B16.2 CMYA5 ADD2 OSGIN1 MT-ATP6 DUSP1 KLHL21

Down-regulated or lower (250):
AC007192.4, AC097523.3, ACAT2, ACSL3, ADAM10, ADAMTS10, ADAMTS9, ADD3, ADGRL1, ADIPOR2, ADRA1B, AGBL5, AGRN, AHDC1, AK4P3, AKT3, ALDH18A1, ALDOA, ALDOAP1, ALDOC, ALYREF, ANAPC5, ANXA6, AP1B1P2, APBB1,
APLP1, APLP2, ARRB1, ARRDC3, ATG7, AZIN2, BBX, BCL9, BCRP6, BHLHE40, BHLHE41, BNIP3, BNIP3L, BNIP3P1, BTBD2, BUB1, C2CD5, CACNA1G, CADM1, CAMK1, CAND2, CAVIN3, CCDC18, CCNG2, CCNI,
CCNL2, CDON, CENPF, CEP164, CHTF8P1, CLSTN1, CNTNAP1, COL4A5, CRELD1, CROCC, CTD-2369P2.12, CTD-2583A14.11, CYP51A1, DAZAP1, DDAH2, DDIT4, DDX17, DEK, DZIP3, EDIL3, EGLN1, EGLN3, EMC3, ENO1, EPOR,
ERO1A, ETV4, ETV5, FADS2, FAM114A1, FAM117B, FAM171A2, FAM76B, FDFT1, FGF11, FMNL2, GALK1, GAPDHP44, GAPDHP51, GDPD5, GIGYF1, GLRB, GRIK5, GYS1, H1-10, HDAC7, HERC2P8, HMGA1P8, HMGCS1, HMGN2P40,
HSP90B1, IDH1, IFT122, IGFBP4, IGSF9, INSIG1, IRF2BP2, ITGB4, JAG2, JDP2, KATNAL2, KBTBD11, KDM3A, KDM6B, KHNYN, KIF11, KIF15, KMT2E, KRAS, KRT19P1, LDHAP7, LRIG1, LRP1, LSM14B, LTBP4,
MAP2K1, MAPK8IP1, MARCKS, MBTPS1, MCM6, MELK, MKRN2, MMAB, MOV10, MPP2, MRPS34, MTHFD1L, MTMR14, MXI1, NADK2, NAGLU, NAMPTP1, NCAPD2, NCAPG2, NCAPH2, NEK1, NLGN2, NR2F1, NR3C1, NREP,
OBSL1, OGA, OGT, P4HA1, P4HA2, PACS1, PAM, PCGF5, PCIF1, PCK2, PDCD4, PDCD6IPP2, PDE4A, PDGFA, PDIA4, PDK1, PFKL, PFKP, PGAM1, PGM1, PHC1P1, PHTF1, PITPNM1, PKM, PLEKHA5,
PLOD2, PNRC1, POFUT4, PPA2, PPP3CA, PRKAR2B, PTMAP5, RAF1, RALGPS2, RAPGEF3, RARA, RBL1, RBPJ, RCOR1, RCOR2, RP11-305L7.5, RP11-365O16.1, RP11-438O11.1, RP11-77P16.1, RPS6KA1, SCDP1, SELENBP1, SEMA4G, SEPTIN8, SETBP1,
SETD5, SIPA1, SLC16A3, SLC2A1, SLC44A1, SMARCA2, SMTNL2, SORBS1, SOX9, SPRED1, SQLE, SSB, SSPN, STK24P1, TADA3, TBC1D16, TBL2, TCF7L1, TCF7L2, TEF, TENM4, TGFB3, TIA1, TMEM151B, TMEM94,
TNS2, TOP2A, TRERF1, TRIB2, TRIOBP, TSEN2, TSHZ1, TUT4, UBQLN2, UNC13A, VANGL2, VEGFA, VGLL4, VHL, VPS37D, WDR90, WIPI1, WNT7B, WSB1, XTBD1P1, ZCCHC24, ZFP36L2, ZNF362, ZNF395, ZNF608

Set: Setd5-Coordinated Adaptive Targeted Therapy GSE142046 3
Study: GSE142046
